Silenced gene: PPP4R3B
Species: Homo sapiens
Database: CM4AI KOLF21J CRISPRi Gene Perturbation Atlas, Harmonizome

Up-regulated genes (202):
A3GALT2 ADAMTS6 ADAP1 ADD1 ADGB ADH1A AGTR1 AHNAK2 AKAP13 ALAS2 ALDH3A1 ALPK2 ALX4 AMTN APOL5 AQP6 ARHGAP36 ARL13A ASTL B3GNT8 BMPR1A C17orf78 C1orf162 C5orf52 C9orf78
CALML6 CAMK2B CARD9 CATSPERH CCDC166 CCDC17 CCDC38 CCDC83 CD300LF CD80 CD8B2 CELA3B CES4A CFAP95 CHRNB2 CLDN5 CLEC9A CNGB1 CNTN5 CPA3 CROCC CRYAA CX3CR1 CYP2C19 DACT2
DCBLD2 DDX53 DGAT1 DTX4 ELF4 EPHB1 EWSR1 EXOC1L FAM90A26 FGFBP1 FGL1 FIBIN GALNT9 GATAD2A GH1 GJA5 GOLGA6L7 GOLGA8M GPAT2 GPHN GRAP2 GSC2 GSTA1 GUCY1A1 GYPB
GZMM HAPLN2 HCRTR2 HNF1A HORMAD1 HYKK IL17B IL2RA ING5 INHBA ISG20L2 ITGAM IZUMO1 KAT6A KCNA5 KHDC3L KISS1 KLF15 KNG1 LCNL1 LEFTY1 LOC124903233 LRCOL1 LRRD1 LRRN4CL
LSM7 MAGEB3 MARK3 MESP2 MGAM2 MGAT4D MLANA MPO MR1 MRLN MSLN MSR1 MT1M MYH6 MYL4 NHLRC1 NOP2 NOX3 NT5C1B OR11G2 OR2F1 OR4D2 OR8A1 OXGR1 PAX3
PAX8 PCGF6 PCNX2 PCSK1 PEX5 PHGR1 PIP4K2C PLOD3 PRC1 PRR14L PRR35 PRSS33 PTCRA PTGER3 PTGFR PTP4A1 QRFP RBP4 RCOR1 RFPL3 RMP24 RP1 S100A2 S100B S100G
SASH3 SCGN SEPTIN12 SERPINI2 SETSIP SH3GLB1 SIRAL1 SIRPB2 SLC10A6 SLC15A3 SLC17A8 SLC22A16 SLC29A1 SLC46A3 SLC5A7 SLC7A13 SLF1 SLFN12L SNX13 SP2 SPDYC SPMIP9 SPRR2A STRA6 SYCP2
TAF9B TAX1BP3 TBATA TBC1D3I TEX19 TFAP2A THBD THTPA TMEM128 TMEM132C TMEM86B TNFRSF10B TNFRSF14 TOPAZ1 TREML2 TRIM15 TRIM7 TTC39C UBE2K UBE2U VWA3B ZAR1L ZC2HC1B ZNF648 ZNF705D
ZNF805 ZP1
